USPL1
Homo sapiens, Harmonizome dataset CM4AI KOLF21J CRISPRi Gene Perturbation Atlas

ubiquitin specific peptidase like 1.  (NCBI Entrez Gene Database, 10208)

Set type: gene perturbation
Association: gene-gene perturbation associations by differential expression of gene A following perturbation of gene B
Measurement: gene expression by RNA-seq

Increased expression (279):
FER1L6 CLEC19A PDZD7 SLC25A47 RNF43 PAX6 BMP8B ADAM33 EML3 FBXO4 SLC23A1 TGFB2 PRODH IQCJ ABHD16A ZNF780A TMPRSS11F LDHD FGF20 CDH9 USP26 KREMEN2 OR2A42 ADAMTS15 PITPNM3
PLXDC1 UNC13D CUBN KCNE3 ATP8B3 PFKFB1 DYRK4 MAFA PSTPIP2 GALNT4 GDAP1L1 DNAH6 MMP19 ASAH2B METTL24 ADRA1B ACAN CNTN2 ALDH8A1 KYNU SYCE3 LGI4 GNRH1 ZNF157 RASSF9
FMO2 ZNF879 LVRN NWD1 KIAA1755 SLC10A6 GPNMB TSSK3 THSD8 H3-5 GOLGA6L7 WASHC5 UNC93A FKBP7 ALX4 CNNM1 CADM3 MYH3 SPI1 AHNAK2 NOMO3 MYORG RUBCNL IFT70A LOC122526780
ACP7 C2orf92 TMEM121B PHETA2 TMEM266 WASHC1 CRACDL H2AC13 PLPPR4 DNAI7 CYP2C8 COMMD3 PROZ CFAP43 GHRHR PDE1B TFEC CXCL14 SUMO4 COL6A3 PTPRN OR1F1 PCDHA1 ACOT2 LOC390937
C6orf118 STK25 GCK RAB37 SMTNL1 MAGIX ABHD14B LTB GPR83 PNPLA7 SAMD10 ADPRM CNTFR FOXI2 PTPRR LETM2 IL11 SEC14L6 PDZRN4 NFKB2 SFRP4 ZNF841 TAPBPL CD200R1 RASL11A
SMIM10 SCUBE3 ISL2 ITGA11 MUC19 TNR CRYBB2 ZSCAN16 ABTB1 NIPAL4 AKNAD1 TRIM55 EMP3 LOC728743 RSPH10B PCDHGA3 MORN5 AGER STRA6 ZNF415 MGP CNR2 TMEM255B SGSM3 GOLGA8R
CCDC170 GCNT7 LRRC26 GALNTL6 PHOX2A TYR N4BP2L1 HPCA NRP1 PYGO1 PENK SOSTDC1 PLCD4 IFI35 RGS8 EIF4EBP3 PAH DPH1 RIBC2 ITGA5 RAP1GAP TICAM1 SERPINB3 GNG8 PLA2G4B
ZFP69B NCR3LG1 STAB1 EID2B ACBD4 ONECUT2 APBA3 DNAJC28 PTGDS ANKRD37 RTN4RL1 EPN3 TMEM86B APOL6 KCNJ15 HHIPL1 CEACAM19 NPTX2 SLC30A10 FAM53A YAF2 FOXP2 KRT4 CCDC159 SLA2
C22orf15 GNA15 ERICH6 CHD6 WDR5 GOLGA8B CDH2 RALGAPA2 NSUN3 ADGRL3 PGF MYO1H SLC25A53 APOBEC3D SPMIP8 ARMH1 MUTYH SLC30A7 MRPS23 DNAJB12 HDDC2 PKD1L2 MICB ZNF865 VPS45
PIWIL3 PPP2R5C TMEM231 ZNF155 OSBP2 BMPR1A TASOR2 LTBP4 LYPD6B COP1 GATD1 NREP PPP4R3A PDS5B CREB3L4 TYSND1 GAS6 GK WDR55 RAB4A TM9SF2 NKIRAS2 CEP152 MPV17 SLC38A1
TRMU CASP10 COPRS DDX39A FAM117B DDI2 UBLCP1 CTNNBIP1 TMSB4X UVSSA STARD3 NEO1 INPP5J ERN2 FBLN5 CAPN11 SYNJ1 PCDHB15 PDE11A CDK3 ATP2A1 LAMA1 FRAT1 CALB2 MCOLN1
IFIT1B SLC25A18 UNC5D NOP56

Decreased expression (156):
EGLN1, IL6ST, TPCN2, BFSP1, PCSK1N, KIAA1614, SUSD5, TRIM47, ZNF554, PARM1, SLC5A10, ANKRD13A, LAMTOR1, MPP1, POLM, MAPK7, OTX1, TAF13, RHOU, SLC22A1, PRSS27, CCDC71L, SLC22A3, RNF32, SEMA5B,
GLIPR1L1, COQ10A, ARHGAP1, ZBTB9, CLGN, CRTC2, PLEKHG4, TAOK2, SMPDL3A, SERTAD1, CDX4, IL7, FUCA1, YOD1, TCF24, STAG3, RABL2A, BGLAP, PPP1R1C, TBX19, SLC9A5, PARS2, PRSS48, THAP6, ZNG1C,
SYP, MIX23, ZFAND2A, CBARP, TTLL11, ATAT1, TNFRSF11A, TMEM52, SPRY3, MYPOP, LMOD1, MAP1A, AHRR, GDI1, SLC25A35, RRP8, RPP25L, TAS2R20, PCDH10, MTHFSD, FRMPD3, SLC1A3, TUBG2, ANGPTL2, SPTLC3,
PORCN, CHAF1B, FMO4, ZNF319, NOS1, CLDN6, PLAU, EMX1, B3GAT2, SKA1, TEX30, EPHB6, NTN1, UNC45A, SRSF12, CNPPD1, AXIN1, TMEM98, GNB4, ADAMTS16, BLVRA, GON7, HAUS2, ID2, ZNF425,
IL13RA1, EPPK1, ERI2, SLCO6A1, RAPGEF4, SLC22A17, AARS1, MSI2, S100A10, VPS35L, RRM2B, ATP1A3, GPR39, NDUFB1, MCM3AP, TSR2, ITGAE, MRTFB, RNF7, MTERF2, LFNG, CAV3, TINF2, PRNP, PIK3C2B,
GPSM1, UBOX5, ERN1, FOXA3, RILP, KCP, TAF6L, RTL8B, MTFR1, NEK5, MTMR6, DYRK1B, COL12A1, SNAP23, SMCO4, GCLM, HAX1, ATP6V1C1, WDR89, GOLIM4, BDNF, MRPS17, CERS6, SLC25A11, LRRC69,
GGH, SATB1, GPALPP1, NEDD8, NDUFS7, DMAC1
